Gene set: clemizole-3672
Species: Homo sapiens
Database: Harmonizome dataset CMAP Signatures of Differentially Expressed Genes for Small Molecules
Set type: small molecule perturbation
Association: gene-small molecule associations by differential expression of gene following small molecule perturbation
Measurement: gene expression by microarray

Increased expression (97):
MAU2, ABCG4, LIMK1, NEUROD1, ANGPTL4, OR10J1, SLC49A3, DOK2, S100A1, TSPOAP1, MBD2, PKNOX2, KIAA0319L, THRB, LRRN2, DHRS12, KRT37, PLEKHS1, TEX15, NPC1, SCN11A, SULT1C2, TESC, ZFP64, HNF1B,
MYCL, MELTF, TSPAN9, SPANXC, CCNP, KIF17, CD84, GK, APOC4, PSTPIP1, PPFIBP2, CFAP45, CYP2D6, SURF1, PCSK2, SPIB, TOP3B, HIP1, HTN1, OTOR, NHERF2, IL2RG, CHRNA6, SAMD4A, PALM,
ZNF280B, RAD50, ADAM30, RUNDC3A, TOR1AIP1, USP46, TTC9, SCN1A, DPF1, VAV3, ARHGEF17, SLC2A1, BCL2L10, CFAP410, RAB35, GYPB, RAB26, PAPPA, SLC15A1, CAPN6, SPRR3, DOCK9, BGN, KRTAP1-1, CDC14B,
GRK3, SLC11A1, ARG1, PATJ, CAPN9, A4GALT, TTC12, H2BC14, GRIK5, PYHIN1, NRN1, HSD3B1, RND1, CAMSAP1, TGM4, PTH2R, CD226, TDO2, C19orf73, EXOSC2, INKA2, BLVRA

Decreased expression (95):
- ZNF214 (zinc finger protein 214)
- ZNF93 (zinc finger protein 93)
- TFCP2L1 (transcription factor CP2 like 1)
- C8orf44 (chromosome 8 putative open reading frame 44)
- PRF1 (perforin 1)
- CASZ1 (castor zinc finger 1)
- IL11RA (interleukin 11 receptor subunit alpha)
- PRR15L (proline rich 15 like)
- CSRNP3 (cysteine and serine rich nuclear protein 3)
- C1orf21 (chromosome 1 open reading frame 21)
- PWAR5 (Prader Willi/Angelman region RNA 5)
- KCNJ8 (potassium inwardly rectifying channel subfamily J member 8)
- MMP3 (matrix metallopeptidase 3)
- DNAJA4 (DnaJ heat shock protein family (Hsp40) member A4)
- H2AJ (H2A.J histone)
- GPRASP3 (G protein-coupled receptor associated sorting protein family member 3)
- BDKRB1 (bradykinin receptor B1)
- HROB (homologous recombination factor with OB-fold)
- RPAP1 (RNA polymerase II associated protein 1)
- TMEM40 (transmembrane protein 40)
- LIMD2 (LIM domain containing 2)
- C1QTNF1 (C1q and TNF related 1)
- TUBA3D (tubulin alpha 3d)
- TRIM9 (tripartite motif containing 9)
- NUP62CL (nucleoporin 62 C-terminal like)
- GPR19 (G protein-coupled receptor 19)
- GPRASP1 (G protein-coupled receptor associated sorting protein 1)
- CYP17A1 (cytochrome P450 family 17 subfamily A member 1)
- NPFFR1 (neuropeptide FF receptor 1)
- TPCN1 (two pore segment channel 1)
- MLYCD (malonyl-CoA decarboxylase)
- YOD1 (YOD1 deubiquitinase)
- ERO1B (endoplasmic reticulum oxidoreductase 1 beta)
- PRR4 (proline rich 4)
- TBC1D8B (TBC1 domain family member 8B)
- KLHL25 (kelch like family member 25)
- ADTRP (androgen dependent TFPI regulating protein)
- CLBA1 (clathrin binding box of aftiphilin containing 1)
- KLF2 (KLF transcription factor 2)
- SLC9A8 (solute carrier family 9 member A8)
- CNTFR (ciliary neurotrophic factor receptor)
- ENO3 (enolase 3)
- MTA2 (metastasis associated 1 family member 2)
- CPNE7 (copine 7)
- TCTN1 (tectonic family member 1)
- WDR33 (WD repeat domain 33)
- MTNAP1 (mitochondrial nucleoid associated protein 1)
- ESM1 (endothelial cell specific molecule 1)
- LIPG (lipase G, endothelial type)
- TUBA3C (tubulin alpha 3c)
- GJA8 (gap junction protein alpha 8)
- ZNF76 (zinc finger protein 76)
- DUSP9 (dual specificity phosphatase 9)
- TIPRL (TOR signaling pathway regulator)
- CDHR2 (cadherin related family member 2)
- KMT5A (lysine methyltransferase 5A)
- CHML (CHM like Rab escort protein)
- RNF126P1 (ring finger protein 126 pseudogene 1)
- STX17 (syntaxin 17)
- DDX6 (DEAD-box helicase 6)
- SERGEF (secretion regulating guanine nucleotide exchange factor)
- PIGQ (phosphatidylinositol glycan anchor biosynthesis class Q)
- SULT2B1 (sulfotransferase family 2B member 1)
- NT5C (5', 3'-nucleotidase, cytosolic)
- LRRK1 (leucine rich repeat kinase 1)
- ANKFY1 (ankyrin repeat and FYVE domain containing 1)
- ZNF702P (zinc finger protein 702, pseudogene)
- MTMR11 (myotubularin related protein 11)
- RHBDD3 (rhomboid domain containing 3)
- MBNL3 (muscleblind like splicing regulator 3)
- MEFV (MEFV innate immunity regulator, pyrin)
- TRIM25 (tripartite motif containing 25)
- ALOX12P2 (arachidonate 12-lipoxygenase pseudogene 2)
- ALPK1 (alpha kinase 1)
- ZC3H12A (zinc finger CCCH-type containing 12A)
- PAK3 (p21 (RAC1) activated kinase 3)
- PLCG2 (phospholipase C gamma 2)
- MAK (male germ cell associated kinase)
- AURKC (aurora kinase C)
- ROM1 (retinal outer segment membrane protein 1)
- HSF2BP (heat shock transcription factor 2 binding protein)
- OR7E156P (olfactory receptor family 7 subfamily E member 156 pseudogene)
- SYCE1L (synaptonemal complex central element protein 1 like)
- GLS2 (glutaminase 2)
- MEGF8 (multiple EGF like domains 8)
- CWH43 (cell wall biogenesis 43 C-terminal homolog)
- IDI2-AS1 (IDI2 antisense RNA 1)
- PDZK1 (PDZ domain containing 1)
- ZNF141 (zinc finger protein 141)
- WNT7A (Wnt family member 7A)
- DBF4B (DBF4B-CDC7 kinase regulatory subunit)
- HOXC11 (homeobox C11)
- SPTLC3 (serine palmitoyltransferase long chain base subunit 3)
- GPR176 (G protein-coupled receptor 176)
- NRTN (neurturin)
